# CPC020 MCF7 6H-BRD-K16533489-10.0

Organism: Homo sapiens
Source: Enrichr library LINCS L1000 Chem Pert
Set type: genes differentially expressed after treatment with a drug or compound
Resource: https://clue.io/

Up-regulated or higher (63):
ADH5, AK2, AMDHD2, APBA1, ARID5B, ARIH1, ASRGL1, ATP6V0E1, ATP9A, BMP10, C11orf71, C1orf35, C2CD5, CA14, CACNG4, CACNG5, CARMIL1, CBLL1, CCL5, CDC14A, CDH3, CEP104, CEP76, CHD8, CLDN15,
CNOT3, COPS8, COPZ2, CPN2, CRB1, CRISP1, CYP2A7, CYP51A1, DCP1A, DMWD, DR1, EI24, ENTREP3, EPOR, FBXL12, GAR1, GPR107, GRIK1, H2BC4, HEMK1, HNF4G, HOMER2, HSD17B11, IL17RC, IL22RA1,
JPT2, LAP3, MAIP1, MIA2, NOTCH1, PAX8, PRCP, PTK2B, SLC14A2, SMNDC1, SNCA, TAF4, TRIM13

Down-regulated or lower (23):
ACTB, ARMH3, ATP2B2, ATP8B2, CBX8, CDK17, COPB2, CYP3A43, EPS8L1, FAM120A, FKBP1A, GRM1, HTR5A, IMPG1, ITSN1, MSX1, NPHS1, NPHS2, NQO2, STUM, TARBP1, TBX10, WASHC3
